Set: CRCGN015_MCF10A.WT.HP_24H:A24
Species: Homo sapiens
Database: Harmonizome dataset Carcinogenome Chemical Perturbation Carcinogenicity Signatures
Description: (4-chloro-2-methylphenoxy)acetic acid 11.84 um perturbation at 24 h in MCF10A.WT.HP (Carcinogenome)
Set type: small molecule perturbation
Association: gene-small molecule perturbation associations by differential expression of gene following small molecule perturbation
Measurement: gene expression by L1000 assay

Increased expression (15):
PPARG, ABCB6, SLC35A3, TWF2, MTA1, PRKCD, GHR, AKT1, LAMA5, LSR, COX8A, PRKAR1B, CAPN1, CLBA1, TM7SF2

Decreased expression (16):
KIF14, GADD45B, XPNPEP1, MSN, CBR1, CDC20, BAG3, HMG20B, KDM3A, PCNA, ZDHHC6, PDLIM1, ITFG1, CBR3, FOSL1, CRK
